Organism: Homo sapiens
Source: Enrichr library RNAseq Automatic GEO Signatures Human
Set type: genes differentially expressed between conditions of a GEO RNA-seq study

Up-regulated or higher (250):
ABCC3, AC004057.1, ADGRL2, ADM, AGTRAP, AKR1C3, AMIGO2, AMOT, ANGPTL4, AP2S1, APOBEC3G, ARHGDIB, ARSA, ATOX1, ATP5F1D, ATP5MC1, ATP5ME, ATP5PD, ATP6V0C, B4GALT7, BDKRB2, BLVRB, BUD23, C1QTNF1, C1S,
C3, CCDC80, CCL20, CDKN1A, CDKN2A, CEBPB, CEBPD, CH507-9B2.4, CHPF, CLTB, CNIH3, CNTN1, COL4A1, COL4A2, COL6A1, COL6A2, COMT, COMTD1, COX5B, COX6B1, COX8A, COXFA4L3, CRIP1, CRIP2, CSF3,
CSRP1, CSTB, CTDSPL, CTSS, CUTA, DNAJC12, DTX4, DYSF, ECE2, EDA, EDF1, EMC10, ENTPD3, ERG28, ETFB, EYA1, F12, FKBP2, FMNL1, FTL, G0S2, GABARAP, GAS6, GBP1, GLMP,
GNG5, GPR68, GPX1, GPX4, GSTP1, HBEGF, HHIPL2, HIGD2A, HSPA12A, HSPA1B, HSPB1, ID1, ID3, IER5L, IFI27, IFI6, IGF2, IL11, IL13RA2, IL1B, IL23A, IL32, IL4I1, IL6, INAVA,
ITGB2, JOSD2, KCNAB2, KRT7, KRT75, KRT81, KRT87P, LAMB3, LCN2, LCP1, LIF, LIMD2, LMAN2, LRCH2, LRIG1, LRRC38, LSR, MAGEH1, MAP3K14, MDK, MELTF, MGAT4B, MGST3, MICOS13, MIF,
MMRN1, MSMP, MT1F, MT1X, MT2A, MYL9, NBDY, NDUFA2, NDUFA3, NDUFA7, NDUFAF3, NDUFB10, NDUFB11, NDUFS8, NHERF2, NHP2, NICOL1, NNMT, NUDT11, OST4, PANX2, PARP8, PBXIP1, PCSK1N, PDE3B,
PDGFB, PDLIM7, PHLDA2, PI3, PID1, PLAU, PLAUR, PMEPA1, PNKD, PNPLA2, POF1B, POLR2I, POLR2L, PPDPF, PREX2, PRSS3, PTN, PTPRG, PWWP3B, RABAC1, RADX, RBKS, REEP6, RGP1, RNASEK,
RNF128, RP11-542C16.2, RPL13AP5, RPL18, RPL23A, RPL28, RPL29, RPL32, RPL35, RPL35A, RPL36, RPL36A, RPL37, RPL38, RPL39, RPL41, RPLP2, RPP21, RPS11, RPS14, RPS15, RPS15A, RPS16, RPS27, RPS28,
RPS28P7, RPS29, RRAS, SBSN, SCAMP3, SCG5, SCRN2, SEC61G, SELENOM, SEMA7A, SERPINA1, SERPINE1, SHH, SIGLEC15, SIL1, SLC39A4, SLX9, SNRPD2, SQSTM1, SRA1, SSR4, SSTR1, STC1, STC2, SWI5,
SYNGR2, TALDO1, TGFBI, THBS1, TIMP1, TINAGL1, TM7SF2, TMED9, TMEM132A, TMEM147, TMEM160, TMEM205, TMEM256, TMEM54, TMSB10, TMSB15A, TNFRSF12A, TNFRSF6B, TNIP1, TOMM7, VEGFA, WBP2, WDR72, ZC3H12A, ZMAT1

Down-regulated or lower (250):
DSC2, SSX2IP, GJB2, EPHB6, RP11-1223D19.2, CCNI, TNXB, DPYD, ABTB3, ANK3, ZNF561, B4GALT6, NR1D2, ZNF471, PDE10A, KLF6, TTN, FBN2, NUMB, CAMK2D, SLC5A3, ADGRG6, PLCH2, PPP1R9A, SLC43A3,
POGLUT3, KLF12, FOXRED2, CREG2, PRICKLE1, MAP7D3, MTARC1, MINDY2, KDR, SHISAL1, PLAT, RIN2, STK17B, NFATC2, CENPF, JCAD, GABBR2, BMP2K, NBPF1, ABI3BP, CTBP2, USP24, KLF5, CHRDL1, CSPG4,
YES1, CPZ, TMEM64, KLHL4, AP1S2, SLC4A11, CABLES1, ZNF365, UTP20, ATG16L1, KIF26A, KITLG, PSME4, DLGAP5, ITGA6, NNT, LAMB1, CRYBG1, OXTR, SH3PXD2A, PSEN1, PLCXD3, AHNAK, AHRR, PRDM8,
IL6R, PARVA, LTBP1, DOCK1, NPY1R, ARHGAP28, PKP2, ADGRE5, EXOC5, ESM1, DNAJC15, MKI67, OTUD4, CDC25B, CAV1, DPF3, EPHA5, HAPLN1, NID2, RUNX3, ARHGAP42, OSBP2, CHSY3, EMP1, SPIRE1,
DCAF4, CHRM3, PDZD8, SLC30A1, PCDH9, SIDT1, PEAR1, MSANTD2, PDGFRA, NECAB1, SH3D19, MMP13, PSD3, ZNF607, SAMD5, HK2, ZNF85, ZNF518A, BCAM, ELOVL2, CDH6, GALNT4, CTH, ZNF681, NIN,
KLHL15, SGO2, CALM1, TMC7, IRAK1, SLC12A7, EPHB3, MTRR, CLDN11, RELN, GRPR, JAG2, DHX32, CERS4, DAXX, EFEMP1, LOXL4, ZNF431, ABLIM1, CXCL12, OAT, GRB10, PLPPR5, MAL2, SPRY1,
ASPM, PRRG4, ITGB8, GJA3, ABRAXAS2, EEA1, AP1AR, PALS1, YOD1, HAS3, LIFR, ONECUT3, UBASH3B, PLEKHH1, SH3RF3, PCDH18, RTKN2, CDK14, TMEM123, WDR35, RBM25, CCDC88A, GALNT12, DPP4, COL1A1,
GMFB, AOX1, FAM53B, COL5A2, TET1, LIMCH1, TNFRSF9, NREP, AC240274.1, SERPINB5, SOX21, ZNF234, FBN1, F2R, FZD4, ATM, CENPE, EDIL3, ICE1, ZNF260, ZNF43, ITPR1, SLC39A9, LIPA, IL33R,
TENM4, NME5, PALMD, UACA, UTRN, DNAJC22, NEFL, DDAH1, DSC3, STOM, PHACTR3, SYTL2, FNBP1, SLC22A23, TTC7B, TNFRSF11A, SUGP2, TENT4A, CREB5, TMTC1, FAR2, KCNB1, WSCD1, RPS6KA5, CEP192,
AHNAK2, PRKDC, C5, OSBPL6, TMX4, TNFRSF19, OTULINL, HPGD, TOP2A, PEG10, OTUD3, GPER1, ZFYVE1, POLR3G, EDRF1, CDH11, NSUN2, SKP2, CHST15, PLPP3, SEMA3D, LONRF2, RPS6KA2, RNF43, MAVS

Gene set: Daxx Co-Repressor Directly Recruited GSE68645 1
Study: GSE68645
